BD-68-ZT55_10uM
Homo sapiens, Harmonizome dataset NIBR DRUG-seq U2OS MoA Box Gene Expression Profiles

Dose=10uM, Triclosan (Novartis, 5564)

Link: https://pubchem.ncbi.nlm.nih.gov/compound/5564
Set type: drug perturbation
Association: gene-drug perturbation associations by differential expression of gene following drug perturbation
Measurement: gene expression by RNA-seq

Increased expression (16):
- NT5DC2 (5'-nucleotidase domain containing 2)
- RPS15 (ribosomal protein S15)
- RPL18A (ribosomal protein L18a)
- RPL32 (ribosomal protein L32)
- RPL18 (ribosomal protein L18)
- NDUFAF8 (NADH:ubiquinone oxidoreductase complex assembly factor 8)
- FAM50A (family with sequence similarity 50 member A)
- HMGA1 (high mobility group AT-hook 1)
- MYL2 (myosin light chain 2)
- RPS18 (ribosomal protein S18)
- COX8A (cytochrome c oxidase subunit 8A)
- CDC20 (cell division cycle 20)
- RPL8 (ribosomal protein L8)
- FTL (ferritin light chain)
- BOP1 (BOP1 ribosomal biogenesis factor)
- CCT7 (chaperonin containing TCP1 subunit 7)

Decreased expression (12):
- GTF2B (general transcription factor IIB)
- PRKCH (protein kinase C eta)
- PCID2 (PCI domain containing 2)
- ERH (ERH mRNA splicing and mitosis factor)
- SRSF2 (serine and arginine rich splicing factor 2)
- OSTC (oligosaccharyltransferase complex non-catalytic subunit)
- XRN2 (5'-3' exoribonuclease 2)
- CDK1 (cyclin dependent kinase 1)
- TMEM65 (transmembrane protein 65)
- EIF4A2 (eukaryotic translation initiation factor 4A2)
- RBM39 (RNA binding motif protein 39)
- ARPC5 (actin related protein 2/3 complex subunit 5)
